# RP11-65J3.1-ASO_G0233901_05-DEGs

Organism: Homo sapiens
Source: Enrichr library FANTOM6 lncRNA KD DEGs
Set type: genes differentially expressed after knockdown, knockout, mutation or overexpression of the named gene
Resource: https://fantom.gsc.riken.jp/6/

Up-regulated or higher (1176):
MMP15, DNAAF19, OGT, CACUL1, DTNA, MANSC1, LOC124900177, FILIP1, SLC19A2, ESCO1, CTSD, LGALS9, RCBTB1, NR4A3, CORO6, CCDC88B, SLC7A8, EFNB3, PLXNB2, TM2D1, GK, MPZ, EAF1, KYNU, ATP6V1G2,
SNN, DPH1, PARP10, ARHGEF5, MTX3, AVPI1, STING1, HOXA7, TNIP3, RHOD, MAFG, SMIM10L1, SECTM1, HNRNPH2, SOD2, BDKRB2, SNX16, ADORA2A, FIBIN, KLF9, INKA2-AS1, PCDH10, FAS, KCNMB4, PNPLA7,
ZBED3, MGST1, MDM2, CMBL, TEF, RSPH3, PIERCE2, TMEM33, LTK, NRBF2, AOX1, PHLDA3, ABCA1, APOL6, SNORA52, PER1, HAGHL, PLAAT4, RPS6P1, AREL1, IL31RA, SATB1, ZNF227, GMPR, LINC01273,
AMIGO2, SAMD9, ZBTB6, HSPB8, CPA4, CDO1, ISCA1, PRKAB1, FMOD, IFI44, PLD6, DMAC2, SNX27, HLA-E, DPP7, MIR181A2HG, BDKRB1, PRRT3, GIPR, FAM99B, HSD17B8, IP6K2, CALHM5, LOC107984948, RHOF,
CA11, ABHD4, ACAP1, ELOVL4, STAT5A, TICAM1, SSTR1, DOK4, FMNL1, PGRMC1, CCNJL, MBL1P, DEPDC7, CCDC69, SELENOM, PTTG1IP, SMG7, DYRK1B, LOC100128966, BTN3A3, SEMA3D, PNMA8A, GBP2, CREBRF, RAB11FIP1,
TIGAR, UBAP1, BIN1, SLC43A2, TNFAIP2, EEF1A2, RPL23AP3, LOC124903002, DNAJB2, STOM, LDAF1, SH2D6, SRXN1, RPL21P16, LGALS3BP, PHTF1, TENT5B, TNFRSF21, TDP2, BEST1, SNORA10, SBF2-AS1, CLDN12, FAM217B, ITGA7,
ATXN7L2, MSC, PDK2, MRM3, RFX5, GDF5, PPM1D, SLC2A12, UNC5B-AS1, LOC107984974, SYNM, SMAD7, TCEAL9, RPL18P13, MALAT1, TMEM140, GBP1, CLIC3, COX19, TBC1D15, FAM187A, TCN2, EIF4EBP3, RFLNB, CCDC9B,
HSPA1A, ZNF774, ZFP37, RARA, CHPF2, LINC01134, CCDC126, ATP6V1E1, TMEM268, HSD17B11, TPRA1, CFD, ZNF844, NBPF3, C1R, RCN1, ACOT1, SPP1, LURAP1L, RNU5E-4P, VWA5A, ZNF268, PLSCR4, LIPG, PARD6G-AS1,
HDDC2, AKR1C1, MAP3K12, ACP2, PTGER1, NMRAL2P, EDNRB, PLCD3, LOC652276, STAR, LINC00632, LRRC17, RPL23P2, VLDLR, LRRC49, TBC1D22B, AZI2, SLC16A14, RAB3IL1, RPL13P12, PINK1-AS, CNNM3, HSD17B2, SMG8, RRM2B,
PIK3IP1, SLC7A11, TNFRSF10A, NPW, G6PD, LCA5, HMOX1, GNPDA1, CLDN23, NR4A2, AGRN, LPAR2, NCOA7, ULBP3, COL8A2, MIR3671, FTL, RPL17-C18orf32, ZNF790-AS1, SLC40A1, MAP1LC3A, AJUBA, PLXNB1, FBXO32, DEDD2,
PRKX, TRIM47, CHD2, NFIL3, N4BP2L1, PRDM1, ENO2, ANKRD33B, TDG, INKA2, MMP19, SEL1L3, KMT2E, SEMA4G, LRRC37B, EVI2B, MXI1, RHOB, GCLC, ATP6V1G2-DDX39B, SHC3, LOC124902629, SNORD34, RPL35P1, SLC71A1,
GPR162, MIR3190, NPAS1, SLC17A5, GALNT5, LRP1B, SEMA6D, PARP16, OSBPL7, IFI30, RGL2, RNASEL, TGFBRAP1, ABHD14A, CERS4, SLC25A30, ZNF740, ISL2, PDPN, AKR1C2, SLC37A2, SKIL, LAMC3, FOSL2, RPS6KA1,
TP53INP1, PSMB8, AGT, SLC66A1LP, ZNF263, SP140L, CAB39L, ZNRF2, RILPL2, IL6, SLC9A5, LRRC56, SLC15A3, TRIM61, ALOX12-AS1, LACC1, TBK1, WFDC21P, PLAAT3, ARMC7, RAB20, EPS8L2, ULK1, PROCR, TNFRSF10D,
FAXDC2, CTSK, SLC25A20, ANKRD13C-DT, SNORA21, ABCD1, GJD3, FSTL3, CTCF-DT, LATS2, RPS2P55, C1QTNF1, SDAD1P1, LINC01270, LNCTAM34A, TSC22D3, RPL17P7, DHRS3, BTG2, UCHL1, ZFYVE1, DISP1, ABCA7, DNAH7, CIPC,
ZNF558, TRIDDENT, RPL18AP3, PPIF, SMIM3, PANK3, DSTYK, NINJ1, OXA1L, MAFK, CASP10, LOC644656, APH1B, RBBP6, IFNGR1, IL27RA, WDR48, SYNPO, ZNF232, CXADR, LOC124900469, HPSE, PLCD4, BBC3, RAB29,
STC2, PPP1R3B, BCL3, RMND5A, SMIM10, C1orf115, AQP1, ATF3, SQOR, WDR81, SELENOP, SMO, ZMAT3, PALM3, DNAJC2, SNCA, TRIB1, TMT1A, MDGA1, NCBP2, SLC2A1, RPSAP12, LRRN4CL, MIER3, ENTPD7,
SLC26A11, CTNS, CEBPD, AMIGO1, ZC3H12A, TRIM16L, NHERF1, CLN8, NAT14, PRMT2IP, RHBDD2, OBSL1, HSPA1B, MIR4458HG, SNORD32A, KIAA0930, ABCG2, NOL3, CCPG1, NFATC1, SPIN2A, PPP1R15B, SPART, CYP27A1, TYW3,
ANXA2R-AS1, VIT, GSR, PIM3, IFIT1, SNRK, SERPING1, PKP3, L3MBTL3, IFI35, KLHL5, ADPRHL1, CEBPB, MAPRE2, SAV1, HOXA3, IL1RN, TFPI2, CDKN1C, PLEKHB2, TSKU, LRRC8E, C1S, YPEL2, TCF21,
VSIR, GLA, BMP2, SNX4, LRRC37A3, CPEB2, SRRD, TNFRSF14, GREM1, CFAP251, NABP1, FAM218A, RNU6ATAC, SVEP1, DNAJC25, DMKN, KCNJ8, SMCR8, PRKAB2, NYAP1, VMA21, MAP1A, ERAP2, RPL7P1, RAB33A,
SCARB1, FBXO28, PLPPR4, KRT80, CTSA, ACP5, LINC00662, SMIM43, AKAP8L, EMX2, PSAP, PIGH, P2RX7, PDCD6IP-DT, SP1, NYNRIN, TLR3, CENATAC, CNNM1, RNA5SP146, ZEB2-AS1, COXFA4L3, MIR193BHG, ATP2A3, PBXIP1,
FHDC1, BAIAP2L1, BHLHE41, TRIM16, EMC3, CPNE7, C1orf216, MUC1, SMAD1, LBH, BTN3A1, HOXA11, ASB5, INTU, SBNO1, PIP5K1A, MCAM, RINL, TBXA2R, TCP11L2, SMPDL3A, BHLHE40, HBP1, TXLNB, CDC42EP2,
RILP, PELATON, STON1, ZNF677, LINC00472, HOXA9, SNAI1, FAM43A, TRMT1, CD55, TRPV4, ATP1B1, C1orf54, DUSP10, MOSPD1, NAMPT, ISL1, HLX, FLRT3, GSPT2, CLP1, SFXN3, CDH24, RASL12, ABCC2,
JAG1, NCF2, RNA5SP155, PAG1, DSTNP3, ZNF433, RARRES2, DDR1, FBXO44, PMAIP1, KCNJ2, TRAF1, CLU, ALAS1, CFAP263, LOC100130111, TLE4, HHIPL1, DNAJC22, ZNF408, BLOC1S3, HCLS1, PKD1L2, IL17RC, HEBP1,
ARRDC3, F2RL2, SRGN, CITED2, LOC107986898, TPBG, MEIS3, BEX3, SELENBP1, FRAT2, ABL2, LOC154761, GGT1, CADM4, LOC105374811, CPEB1, LINC-PINT, GFOD2, FHIP2A, STARD10, GPSM3, MOAP1, HSBP1L1, SEC61G-DT, ZNFX1,
ZNF415, CLIC2, TSPOAP1, HEXA, RUFY3, SUSD5, C16orf95, CHMP1B, TOB1, NR1H3, ZNF702P, GAPVD1, IER5, ALKBH4, E2F6, GSTM5, IGBP1, SLC31A2, CYP2U1, SEC14L2, DCUN1D1, UBXN6, CHRNB1, OSGIN1, KBTBD6,
TTC28-AS1, CDKL3, TMEM91, NEU1, RENBP, ZBTB43, TMEM87A, CYP2S1, GFRA1, ETFDH, AHR, LRP12, KCNE4, PANX2, SNHG10, ZNF56P, GIPC2, QPRT, LDB1, FASTKD5, VAT1, TSHZ1, RSRP1, ARHGDIB, FBXL19-AS1,
KCNK1, ZSWIM1, NPIPB2, FBXO2, GPRC5A, ANO7, TRMO, PTGIR, JAM2, SAT1, SLC4A3, IFITM1, HOTAIR, ZNF267, NAALADL1, ZSCAN18, ADAT2, LPAR6, BCOR, NUPR1, SLC46A1, SMIM13, UBXN8, TLCD5, RCOR2,
UBE2W, ATG2A, EDN1, KCNK15, C5orf22, C6orf132, RNF122, UNKL, PPARGC1A, GPER1, DIO2, GSTM3, MTMR9LP, TMEM25, MAP3K8, SYS1, PDRG1, ISCU, SOWAHC, SLC12A8, BAG1, YOD1, UBTD2, ALDH1A1, KLF8,
CSDC2, RPL23AP79, MRPS24, ZNF567, GRIK5, CLDN7, S1PR3, RTN4RL1, SLC39A8, AP1M2, MGST2, ASPN, HOXC6, SNORD83A, EYA1, RGPD2, SRRM3, ZC3H12C, RSPH9, PODNL1, LUM, MIR1915HG, OXR1, EI24, NXPE3,
ADGRE5, SYNGR2, GCHFR, DHRS7, RPL41P2, HR, CREG1, ARSL, ZNF226, NFE2, TGFB3, ABHD8, SERPINF1, ZBED5, RAB9A, CALCRL, APOL3, PDE5A, MZF1, ATP1B3, DDX3Y, POLR2A, AKAP12, LINC01303, SEMA3B,
TMED1, NDUFAF7, ZCCHC10, ENTPD4, GIPC3, MEF2D, ZNF615, FRRS1, RNF44, SEC14L1, IRF2BPL, ZNF780A, LAMA5, SGK1, PDGFA, IP6K3, CNOT12, ANKRD28, SLC1A3, PSORS1C1, SIDT2, MCOLN1, ZP3, SERTAD2, SMIM1,
BLCAP, LINC02762, LINC00839, TMEM38A, KDM5B, IFT46, PLXND1, RIPK3, USF1, HEXIM2, FTH1, TRIAP1, BBS12, ASAH1, OCIAD2, CCL26, SLC30A1, NQO1, TXN2, MRNIP-DT, PLA2G3, SNX2, SESN1, DUSP1, RRN3P2,
PRRG1, CA5B, CIDECP1, TEN1, FIBCD1, FENDRR, BEX1, SNORD59A, RPS6KL1, PPT2, HOXC4, HNMT, CACFD1, MOV10L1, CRISPLD2, CYBRD1, KIAA1217, TMEM204, SLC38A2, ZNF350-AS1, SPON2, LINC00665, CABYR, MIR4653, ZNF317,
EPHX1, PRKD2, NMB, GDF15, EGFL7, ZHX2, ATP6V1C1, DLX2, PRDM4, TRMT10A, SYNPO2, ADGRD1, SIRT7, FAAH, LGALSL, NAIF1, MLF1, ROBO4, HVCN1, JAKMIP3, TIMP4, SYS1-DBNDD2, ZNF596, EFNA4, NFKBIE,
LGALS8, JMJD1C-AS1, ARRDC4, OLFML1, SLC6A6, MELTF, SACK1H, HSPH1, PTPRH, SCPEP1, TGFB2, LRRC61, COQ10B, HSD17B14, APOL2, SHF, POPDC3, ATF4, ZNF605, AQP11, LINC01123, TMEM102, LRRC2, DTX3, CYB5A,
PIP4K2C, FTH1P2, SHISA4, IL6R, RAD1, TWNK, TIGD7, SPR, BCAM, ZNF880, PRRT1, MIR378D2HG, SLC3A2, KPNA5, LRRN3, LINC02104, IFFO2, PLEKHM2, WDR26, CERS1, ASMTL, GLDN, SPAAR, RIT1, TRIM29,
ABHD15, DEPP1, CTC1, NR0B1, LINC01291, HRCT1, LTBR, TEX29, ZRANB1, RCL1, KLHL21, ISYNA1, MINCR, DNAJC25-GNG10, RABL2A, THEMIS2, PGF, BCL6, PLK2, BTBD2, PLEKHM1, BLTP3A, FAM167B, GFAP, BMF,
ZDBF2, TOGARAM1, RRAD, ZNF365, PIP5KL1, TMEM68, LAYN, UBE2L6, ABCC6P1, RPL14P1, PIK3C2B, TMEM119, TMEM94, CDC34, TMEM9B-AS1, SCIRT, PLXNC1, IRAK2, ZNF829, GPR85, TFAP2A, KAT2A, PHTF2, ZNF75A, PIANP,
PATL1, ZNF106, WBP2, STRA6, ICAM1, SNHG20, SLC67A2, PPT1, NCK1, FAM171B, LINC02561, TMEM167B, UBA7, NFS1, PNPLA3, TM2D3, ZNF385A, ZNF845, BCL2L13, PNRC1, SEMA4B, OLR1, RSAD1, PRAF2, ASH1L-AS1,
TMEM217, MAB21L1, TLCD2, RPL6P27, ANKRD35, SLC16A4, APCDD1L, HDAC5, STAT4-AS1, DIXDC1, TNFSF13, TLR4, ATG14, PDZD7, ARID3A, PTBP3, DTX4, FOXO4, CARD6, PELI1, GAN, KCTD14, FLYWCH1, RHOJ, TNFRSF10B,
ZNF433-AS1, F10, EPDR1, TAMALIN, IL32, CDA, DCN, TMEM242, RPL4P3, LYN, ADGRE2, VAMP8, ZMIZ1-AS1, FZD5, NUAK1, SGSH, IFITM10, MIR3189, FLCN, HLA-F, TRIM41, APBB3, GM2A, ATP6V1B2, MAF,
WASH2P, ANKRD53, PGRMC2, STAP2, MLLT3, ZC3H11A, CYP17A1-AS1, GCC2, CBX8, PEX11A, GABRE, PRR5-ARHGAP8, OBSCN, IFI16, RASD1, KRT18, RGS14, DENND6B, DNAJB4, UCP2, RRAGC, PAPPA, NFE2L3, MIR4492, JMY,
RPL17P39, LINC01588, INPP5J, ZNF528, LY6S-AS1, TYW2, AKR1C3, EPAS1, CLK1, RNF167, NEDD4, MAP2K6, CPEB2-DT, ANKRD42-DT, MIR4664, L3MBTL2, STAT4, CPZ, TXNRD1, CCDC142, MTG2, RASL11A, ADGRL2, ISLR, SNCG,
CA12, ADAMTS5, RPL7AP6, CASP7, GLCCI1, RAB12, GRINA, QPCT, JAK3, SLC2A11, ATP5MGL, BPGM, TMEM132A, TINAGL1, TSPAN10, KCNE3, OXCT2, GPNMB, LINC01679, PDE4B, AKR1B1, FGF11, ARL8B, STON1-GTF2A1L, GADD45A,
CLEC3B, ARRDC2, SKIDA1, HEATR5A, ECH1, GABARAPL1, FGF7, GLRB, LOC100130370, CCDC43, ABCB6, NAGPA, PTGES, TRIM22, HSPA4L, TMEM17, PCGF1, PCDH9, VAMP1, MGARP, MAP1LC3B, ZNF300, CAVIN2, UBE2Q1, TBC1D9,
CES1, ZKSCAN8P1, ITGB8, ADORA1, ARHGEF25, FGF2, DGKA, RUNDC1, GASK1B, FGD4, MIR1915, GLUD1P3, C1QTNF5, LZTS3, BTN3A2, DDX28, RHBDL2, KCNQ3, NCOA3, PLPP2, PDCD4, ECEL1P2, RIPOR3, EPHB3, HOXA6,
TOMM40L, TENT5A, ARHGAP8, SPAG7, IL6ST-DT, ZNF500, SPRING1, TUFT1, RAC2, NFKBIA, FCHO1, SPATA18, TMEM150A, HSPBAP1, UGCG, ZNF823, MCHR1, PLEKHF1, SSC4D, APOL1, BRD2, APCDD1L-DT, GBA1, ARTN, FOXQ1,
NDFIP2

Down-regulated or lower (1671):
SPTAN1, FIRRM, KIF26B, CLMB, SAMD3, HEATR5B, CMIP, UBE4B, AVEN, TXNDC15, UBE2S, DPF3, PDLIM5, H4C8, EZR, GUCY1B1, DENND5A, MTFR1L, LYRM7, VSTM4, DNPEP, BCAS3, CDC7, RAD54B, TIMM10,
BDP1, OIP5, CENPX, TMCC1-DT, FBXO8, C1orf35, TBC1D5, SANBR, DCAKD, ITGA9-AS1, SFPQ, LMNB2, KDM5D, EEFSEC, PLEKHG5, ASTN2, PPFIBP1, PAFAH1B2, AGK, PEAK1, SLC7A1, PAN2, NT5DC1, HLCS, LOC124902718,
UCHL5, IRF9, MYL12A, SFXN2, GNAZ, IL1RAP, MEIS2, PDE1C, TTLL1, GASK1A, SKAP2, NRIP3, TNFRSF6B, CDCA4, LOC101927480, DERA, TMEM200A, ARMH3, AJAP1, FRS2, REXO5, TYW1, FST, HYOU1, NAA15,
QTGAL, METTL9, FRMD3, POP7, IFT74, BAZ1B, MCM10, ZFYVE28, PIGX, ARL15, SERPINE1, GCN1, RPSAP52, AGO2, AGPAT3, GOLM2, SFXN5, SLC24A3, EEF1AKMT1, CPSF3, PPP1R14B-AS1, PCMTD2, MDM4, FAM171A1, RANBP10,
MGAT5B, CDC6, POLD3, ELP1, NR2C2AP, C6orf47, LMAN2L, LINC00517, GMNN, RHBDF2, SLC12A7, CUL3, TMEM201, CEP63, ZDHHC21, DSN1, DGKH, NALF1, CCM2, SELENOT, MAP4, MYO9A, DDX11-AS1, UBR7, ZC3H3,
PIGN, RTL10, ANPEP, GNA11, PALM2AKAP2, SRBD1, SWAP70, AKT3, THSD4, NUP54, CEP83, TUBB, FBN1, RPL28, KCMF1, FANCA, DOCK4, NXT1, SLX9, ITGA6, ZSCAN26, STX8, APBA1, DOCK7, BARD1,
CCDC15, METTL22, GLCE, ADAMTS3, GAREM2, APBA2, RAB40B, CCDC134, TRPA1, CEP55, LOC100288637, TBCD, RIOX2, TLCD4-RWDD3, CASK, TUBA1C, IFI27L1, MYLK, ARMC10, SLC12A9-AS1, TBC1D2B, ZNF518A, RPL39L, H2BC13, CCDC61,
TEX30, LINC01278, TMEM237, ERCC6L, SKA1, ISOC1, PASK, IFT27, TRPC1, MXD3, CEP192, EP400, KCNN2, NRP1, DEPDC1B, TLCD4, ABITRAM, FBXO5, PMM1, SRGAP3, TENT4A, PABPC1L, PEMT, CMC1, CTU2,
FARS2, TMSB15B, DPH5-DT, USP1, RNFT2, GALE, MIR4999, GINS4, RSU1, ENOPH1, CADPS2, DGCR2, DDX10, TSPAN5, PLPP5, OSBPL8, HBS1L, TCOF1, SLC39A11, PRKCA, LINC02535, CUTALP, HILPDA, SFI1, MSN,
KIAA1671, FPGT-TNNI3K, NDUFV2, YEATS2, MCM4, ZNF692, GOLGA8B, RNF24, MTHFSD, ERI3, ORC5, RRM2, DIP2A, ATG4C, MICAL3, UCHL3, SMC1A, MYEF2, STK11IP, SCFD2, ATG10, MIS18A, EMC9, CENPI, ADD3,
AARS1, PHF6, C16orf86, AIMP2, CAPZB, SAP30L, NCS1, RASAL2, ILF2, RACGAP1, PIP5K1C, GLI2, ZNF333, GVQW3, UBXN11, HELLS, MMS22L, IFT54, MED8, HDHD3, PRMT3, CEP57L1, MYO10, DHFR2, FARP2,
NUP93, ZNF696, PDPR2P, DYM, LSM2, QSOX2, CEP131, SLC39A14, DCBLD1, FAM114A2, EXOSC10, PRKDC, TPX2, HPCAL1, MIR138-1, CCDC152, FGGY, THOP1, CEP128, RBL1, STK39, RALGAPA2, EEF1D, DENND11, KNSTRN,
FAM161A, NMRAL1, CAST, PLEKHM3, TROAP, LINC01204, SRPK1, CDT1, APEX2, CEP250, LSM14B, GALNT2, MCEE, TPCN1, KYAT3, PMVK, THBD, TGFB1, SLCO3A1, CPPED1, PRPF3, NET1, KIF18B, RGS10, LASTR,
H4C11, HMGN2, SDCCAG8, RANBP3, NSD2, FBXO21, ECHDC3, RPS12, H2AC6, TTLL7, TRIM66, TTF2, PIGBOS1, TRHDE, EBNA1BP2, MPHOSPH8, POLR3G, PAK4, SIMC1, BIRC5, LNPK, TIMM22, CENPS-CORT, DEAF1, CCDC171,
H2BC11, RAD54L, OPHN1, RBMXL1, CARMIL1, ZFHX3-AS1, CCDC92, HNRNPAB, MALL, KMT2B, ANKMY1, BRD10, ZNF718, DNAJC3, MBD3, BRCA2, DHFR, IAH1, CDC20, UBE2E3, FSIP2-AS2, CARS1, PODXL, PITPNB, KIAA0319L,
SMARCC1, BUB1B, DBF4B, MACROD2, DRC8, ARHGAP19-SLIT1, MIPOL1, KCTD3, TK1, RDX, GPX7, H2AC13, BTBD9, ZNF638, BRPF1, MLLT1, AFG3L1P, APOLD1, PI4K2B, PTPN1, TPM3, ZDHHC12, FRG1-DT, TICRR, MYSM1,
SOX9, RRP8, USP24, VRK1, RAB3GAP2, CNTLN, NFKB2, HDAC4, ADNP, SLC48A1, CNIH3, SEPTIN9, TTBK2, HCG18, PRPS2, HMGA2, MARCHF6, MLH1, PACSIN2, OSGEP, PSMC3IP, ARSJ, RIBC2, FICD, PLAUR,
METTL15, PPP1R37, SYNE2, PHKB, PIAS2, SLC66A3, MGAT5, TRAIP, MARCHF3, ATAD5, SLC11A2, RAC3, DTNBP1, TCHP, ITPK1, MND1, PAFAH2, SEPTIN7P2, PTPRA, MIR638, AP4B1, CTDSPL2, TUBB3, CNTRL, H2BC15,
DNM2, TTLL11, UXS1, SGO1, ETFBKMT, GPHN, LYPLAL1, WDR25, SSRP1, ZDHHC20, USP40, ANAPC10, EFCAB13, MED13L, ZNF337, PKD2, GAB2, ANLN, C10orf143, TTC7A, UAP1, KDM6A, DDIAS, CYTH1, CDK14,
MYBL2, CCBE1, FANCB, CBX2, SLC71A3P, CDK16, RRM1, TMEM106C, IDNK, ADNP-AS1, FANCD2, NUDCD2, BUB1, RECQL4, MVB12B, NR2F1-AS1, TAF4, ADISSP, TIMELESS, CDCA3, STT3B, ERCC8, NETO2, LINC02985, SPHKAP,
SIPA1L2, COPB2-DT, CCDC91, TNS1, IMMP2L, ZWINT, TELO2, FLNB, DNAJC11, RPA3, RPP21, KIFC1, TRAPPC6A, DCLRE1A, SPRY2, RANBP17, SYMPK, H2BC26, LIMD1, LOC100996437, C11orf24, ASAP2, FAM241A, SPAG16, RNASEH2A,
DOCK2, EPS15L1, B3GALT9, ATAD3B, RAB31, KNL1, GAS6, MEAK7, NPRL3, ME3, RGS17, TRPC4AP, USO1, MCM7, PARD3, HYKK, URB1, MDC1, SEH1L, H1-5, TMTC1, KEAP1, CDCA7L, AK5, GNB1L,
ZNF800, FGF5, ESM1, SMTN, ADAMTSL1, RAB35, PCIF1, SSH2, SENP8, SGO2, UBQLN1, CENPW, CIAO2A, AKAP11, H4C16, MAP2K5, HIVEP3, CDC45, DEPDC1, CEP295, CTNNBIP1, MTREX, SYTL4, KIF18A, PRIMPOL,
SBF1, ZBTB25, PTPN3, EEIG2, CLIP4, ARL1, MAGI3, FPGT, WDFY3-AS2, TDRD7, HAUS3, ATXN7, SPRY4, DNAJA4, MKI67, AURKB, DEPDC5, SZT2, AHCTF1, LRRC20, SPHK1, LMLN, BMPR1A, KCNQ5, ZNF385D,
MIR4435-2HG, PXMP2, KATNBL1, RRS1-DT, IMMP1L, H2BC5, SKP2, TRIP13, NIFK, KRABD1, LRIG1, LRRC28, DLG5, TET3, MIR31HG, CYB561A3, DNA2, XTBD1, IQCH-AS1, IPO9, DROSHA, ELP4, ZMYND19, XRCC2, KLHL22,
CLCN3, RCCD1, SLC25A13, BRIP1, SNHG31, H2AC21, HSPG2, LOC122539212, FAM111B, HCG17, RTEL1, R3HDM2, ICAM3, ADAMTS2, CMTR1, CHMP6, CHAC2, POC1A, TECPR2, MECOM, PFKFB4, TSEN2, ARFIP1, ACAT1, DPP3-DT,
PARP11, MFSD2A, SIPA1L3, FN3KRP, H2AC25, MANCR, HIRIP3, FMN1, ATRIP-TREX1, TTLL5, FAM110A, BRI3BP, GOLIM4, SYNE3, FRS3, DCTPP1, KCNS3, BMPR2, UPP1, POLA1, PSCA, CFAP20, PYROXD2, NUP62, MTX2,
ARL10, TRAPPC9, AGL, CPSF6, ARRB1, AHNAK, BMAL2, ZRANB3, ATF7-NPFF, DNAAF10, GSAP, HARBI1, MGMT, PTK2B, FGD6, NREP, CHAF1A, DZIP3, ST7L, ATP8B1-AS1, MCM2, POLQ, DENR, EZH2, CSRP2,
GNB5, KAT6B, TXNDC16, PARVB, ANXA11, DCUN1D2, AKR1E2, KRCC1, RBM26, CAMK2D, BICRA, KDM4C, RTTN, DSCC1, EPHB2, PAQR5, SCHIP1, ALYREF, LARGE1, E2F4, CDK17, TRERF1, SRFBP1, KNTC1, AASS,
CEP120, ING5, PTPRJ, UBL7-DT, CDK5RAP2, KIF14, KMT2C, DGKZ, GPRC5D-AS1, KIAA1549L, SMIM11, ZNF367, AP2A2, SLX4IP, DYRK4, ANKRD26, TOP6BL, ESPL1, USP13, MOSMO, TMEM116, CYCS, COX18, MAP2K1, PRDM5,
UBR3, TCF3, CMSS1, MYH10, TNIK, MAD2L1, VPS13B, CASP9, RFC2, VPS29, COMMD10, EIF2B3, GTF2F2, ARHGEF39, DEK, SMARCE1, COX11, RPAP2, SMAP1, NLGN4Y, DOCK1, FBXO43, LINC01775, EIF2AK4, SMUG1,
VPS4A, PCOTH, ZNF451, ZNRF3, RALY, EFCAB11, AP1AR, RGS12, BORA, NUF2, BUD13, AAMDC, BAP1, GANC, EXOSC8, ANKRD44, RBL2, TACC2, BLOC1S2, BEND3, LIMK1, ZDHHC14, MRPL17, PRADC1, STAU2,
PHLPP2, GLG1, RPAP3, LINC01852, OSGEPL1, SLC27A5, ZNF626, RANGAP1, RPRD1A, SNX29, USP10, KIF15, H2BC18, TOP2A, MAST2, CENPS, ARB2A, CORO2B, AACS, SMU1, MIR301B, KIF6, DNMT3B, H4C3, CADPS,
KIAA0232, SUCLG2-DT, YIPF6, EXOSC7, ZNF746, UNC13B, ATAD3A, CDKN3, TBX2, MKLN1, MSC-AS1, ITFG1, NHLRC2, MAP1B, PRRX2, RIDA, NIBAN2, TENT4B, SMAD9, VPS36, PHF7, NHEJ1, DCLRE1B, FSD1L, SLC38A12,
WDR76, CXCL1, ANTXR2, ZYG11A, PACSIN3, POC1B-GALNT4, SMCO4, ZNF76, SMG6, H1-4, SDC2, ZNF876P, RNU6-2, RELL1, SIRT6, TRMT2B, GRK6, SNAP47, FTO, IFT25, BLM, CDC25A, SEC61A2, H3C12, CRYZL1,
FGD5-AS1, NDUFS4, MET, MLXIP, TRAPPC12, DARS1, CTDSP1, UACA, SRPRB, UBE2T, CPXM1, C11orf58, PKMYT1, RNASEK-C17orf49, CACNB3, TMEM120B, COL8A1, TTC28, MIR3143, HERC4, HMMR, OSBPL5, RRP7BP, SCML1, CKAP5,
DLEU2, APLF, CD44, STMN3, NCAPG2, STOML1, XPR1, MYBL1, GPRIN1, KIF4A, ZNF724, KLF12, MAMLD1, ZWILCH, MTMR2, R3HCC1L, RASA3, RFX8, LOC105369187, ARHGEF40, MYL11, DMC1, RALGPS1, CCNY, ELFN2,
EEF1AKMT3, PABIR3, FCRLB, SGK3, ITPR2, CHST3, BIN3, XYLB, ANKH, HS3ST3A1, CENPT, DTL, ZC3H18, SLC25A22, GNB1, DOCK11, IQCH, MIOS, PRIM1, PAQR8, RGN, CCDC6, PCGF5, ATP11A, ZGRF1,
NEMP1, GBE1, DCAF16, RAB3B, MANF, DTD1, PAXX, CNKSR3, ATP11C, NTM, RBMX, LOC105372522, DMXL1, DOCK5, POLE, MED15, XPO6, STK3, PPP2R5C, NCOA2, SKA3, LINC01572, RFC5, ETV5, CRADD,
ATP1A1, CIT, MBTPS1, NEIL3, EVC, ST3GAL2, BRME1, PLK1, SRR, PSMG4, HCFC1, ELN, DPH6, MAD1L1, SP2, SGCD, TMEM184B, OLA1, EP400P1, EEF1AKMT2, CCDC167, LHFPL2, E2F7, KIRREL3, SNRNP35,
PPP3CA, PRH1-TAS2R14, H1-3, ZNF85, CCNB2, TPRKB, ANKS1A, ADRA1D, TEX9, TRIM55, HLTF, MRPL15, ELAC2, FAM53A, VPS54, MSH5, LINC01590, NCALD, NIF3L1, DNAJC15, CCDC183-AS1, PPP1R12B, TRANK1, PHF5A, MBNL3,
NBEAL1, NACC2, RNGTT, TEX261, DARS2, WDR62, SLIT3, MCPH1-DT, INCENP, MICALL2, HAUS4, ORC6, XXYLT1, LSM6, ARF4-AS1, PECR, MYO5A, GDAP2, LRRC51, MTMR1, USP35, EPHB1, ZNF726, ZNF362, SLC12A2-DT,
TTC7B, MAD2L2, AUTS2, TDP1, ALMS1, FGFRL1, PHF21A, KIF9, RAD51B, MCM6, SMG1, TULP4, CALM1, ERI1, ITGA2, POLN, MRE11, SDHAF3, NEMP2-DT, MEF2C, MINK1, SFMBT1, RASSF8, SPOCD1, CHAF1B,
SETD3, ABLIM1, FARSB, MT2A, LINC00339, PPARD, TNRC6C, HNRNPUL2, H3C15, UTP6, ANKIB1, TMEM175, GPCPD1, LINC02693, OSBPL10, ZFYVE21, TBC1D4, PLEKHA8, TRIM25, CDCA7, NAV2, SMC6, ARHGAP24, RNASEH2B, E2F8,
UBE2G1, TMEM67, GPATCH1, IFT122, DENND6A, UBXN7, PPP1R35, OXTR, BCKDHB, HMGB3, CCDC57, SPPL3, ADAM12, MIR155HG, PBRM1, SNRPB2, PACS1, ANKAR, NF1, RNASEH1-DT, CCDC138, HNRNPD, CDC25C, ARID1B, GINS1,
SLC25A43, CASD1, LRBA, MRTFB, ACLY, NPHP4, COG5, UNG, WDR4, PRKG2, GNG5, CENPE, PPM1F, MSH6, SLC25A39, STAMBPL1, TNNI3K, ZFAND3, H2AC11, DNMT3A, CELF2, FMNL3, LAS1L, YIF1B, C5,
RMI1, BBS9, UBE2N, POLR3B, PROCA1, DCLK1, SEMA5A, SUV39H1, MBD5, PLCB3, CGGBP1, GIHCG, NCOR1, GNPTAB, VAC14, RANBP1, ADAMTS4, UBA1, KLF2, WDFY2, B4GALT2, DYNLT1, ANK1, STXBP1, PUM3,
CATSPERT, VANGL1, COMMD7, ERLIN1, CDKN2D, CALM3, WNT5B, UBAC1, ATAD2, PPP6R2, ARHGAP33, AFF4, MTAP, MC4R, PPAT, TMPO, SLC35D4, UBE2C, FMNL2, THADA, RALB, ANKLE2, CYB5B, TUBB4B, THAP4,
FBXL17, OSBPL6, MED27, SMAD3, ARHGAP31, GBF1, NFIA, ORC2, SLC38A6, CERS6, AKTIP, AQR, MIS18BP1, CORO1C, CTDSPL, TOM1L1, KLHDC10, CREB3L2, IQGAP3, ZBTB45, RPS6KA3, FERRY3, ZMYM1, E2F1, EHBP1,
CHCHD6, TTLL12, H2AC7, PBK, RAD18, ANKS3, LINC00654, C19orf48P, TMEM129, RGMB, ZNF618, DDB2, TRMT13, MAZ, HNRNPU, TRIM24, BCL2, AFG1L, PRDX6-AS1, CCNA2, CDIN1, GINS2, PDE8A, COL13A1, PRR4,
ING2, ECT2, TUB, CENPU, PLPP4, RAB4A-AS1, HS2ST1, ZCCHC7, NEDD1, ACADSB, RMI2, CENPK, MRNIP, H1-1, NSUN6, STIM1, EEF1DP1, ZNF678, PWWP3A, RNF152, CKS1B, DIAPH2, CXCL8, SCN5A, H2AC20,
MTERF3, CCNE2, MSRA, PSD3, PAQR4, PDCD10, AHDC1, NLN, FOXD1, VCL, SLC9A9, CCNYL1, TUBG1, NFYA, TADA3, HNRNPA1, RAB40C, MAP10, KRTAP2-3, CDCA8, ARHGAP11A, SMYD3, MSI2, SUCLG2, MRPS33,
SUGP2, VAV2, MCM3, LOC105369632, TCFL5, KRT19, MYEOV, SLC8A1, GNAQ, MAGOHB, H1-0, DPY19L2, CCDC34, RFC3, CAMK2G, TIMM9, PLAGL1, NEK11, SPC25, MPRIP, NTNG1, SYVN1, ATP2A1-AS1, GNPAT, POLA2,
LRRCC1, SIRAL2, PI4KA, FUS, ABCD3, FER, NCAM1, CCDC18, VKORC1L1, IGFLR1, FEN1, COL5A1, CTNNBL1, TSC2, TMEM18, C21orf58, SPATA33, SUZ12, PTPRG-AS1, BMPER, STX18, PXN-AS1, KIF4B, LYPD6, CHSY3,
RAB43, TFAP2C, PITPNM3, MAPK8, SERINC5, SLC9A8, TSPAN14, ITGB3BP, MCM9, PFKP, TMEM131L, ZER1, EBP, UBXN4, UBQLN4, EXOC7, NUDCD3, CDK1, FBXW8, CHIC1, DHTKD1, CCNB1, CAMK4, SLC41A2, JAZF1,
WASHC3, GOLGA8A, ABR, TUBA1B, GULP1, MRPL1, TACC3, ARHGAP10, CDCA2, ST6GALNAC3, WAC, CBX5, MAPKAP1, PFAS, CEP70, RNF157, KDM4B, ATP10A, RFC1, COA8, SLC71A2, ZNF767P, ADAT1, ZNF519, TRMT9B,
TMEM209, TM9SF3, H2BC12, TIPIN, GPR137C, APIP, MOB3A, RTEL1-TNFRSF6B, CLYBL, TYSND1, GPBP1L1, SPATS2L, KLF6, SH3GL1, SLC25A26, SEMA3A, H2BC21, CLASP2, LRP8, NUDT3, ZNF575, ACAD10, CEP170B, RAP2C-AS1, SLC9B1,
DET1, PUS7L, PKD1P6, MRPL3, HAUS8, DNAJC9, TBC1D31, CTBP2, MUTYH, ATG7, RAB10, GYG1, ZNF839, NCAPG, DNAJC9-AS1, DAB1, ZNF496, SUV39H2, FCRLA, UBA6, STARD9, DNASE1, MOXD1, CHKB-DT, SATB2,
MAP3K6, AURKA, WDHD1, WASF3, POGLUT3, PKD1, FAM20C, SLC36A1, DDX11, TCP1, LOC100130691, HYCC1, NPHP1, CBFB, ARHGAP22, NAT10, MTHFD1L, SAPCD2, THAP5, GMDS, ID3, ACAD11, CBARP, RABGAP1L, VPS13C,
SLC6A17, FANCG, KIF21A, CEP112, HJURP, ADCK1, ZNF319, LINC01503, RASA1, BRCA1, SMARCA4, CNOT6L, TSTD2, CNRIP1, TFB1M, NUP155, MEA1, H3C4, IFTAP, EVI5, ANKRD27, GAA, H2BC19P, MYCBP2, RAB11FIP5,
CENPM, RERE, C4orf46, MCCC2, CCDC125, RTN3, SACK1D, ZNF789, ANKRD29, DENND1A, USP48, VCAN, DENND1B, PPP1R12A, ZNF582-DT, TOMM40, ETV1, PHF19, CEP104, ANAPC4, MGME1, H2BP1, GTSE1, DOP1B, ATP9B,
PTPRM, PCNT, TSPAN9, AKAP1, CCDC50, SPDL1, TCF19, RNASEK, SEMA3C, FANCL, BDH1, SH3KBP1, PRKCE, TTL, KIAA0586, BRCC3, MTRFR, AAK1, PRKAR2A, CKLF, C1orf74, SIL1, UBE2E2, MAST4, CEP164,
NCBP3, SCLT1, FSAF1, ASH2L, ZFPM2, PALS2, SP2-AS1, PWP2, ACD, STRIP2, PPHLN1, PDXP, SCUBE3, PRC1, TTTY14, ESCO2, MAPK13, PSRC1, C1orf21, MED14, MB21D2, RFC4, THOC2, CLSPN, SPRY4-AS1,
SRSF10, ACSS2, TTC27, PARD3B, PIMREG, NUMB, FAM222B, DDAH1, ARL6IP6, MNS1, RIF1, CSNK1G3, TNPO2, CYTOR, TBL3, PRC1-AS1, IGF1R, MFAP4, SRP68, SLC9B2, CWC27, D2HGDH, HECTD4, MSH5-SAPCD1, CKLF-CMTM1,
ZNF25, EML1, B3GLCT, MACO1, NEMP2, SGF29, ADORA2B, DPYD, ATF7, ERICH1, LINC01776, CENPH, CDKN2B-AS1, MYBBP1A, INTS2, TRMT10B, LMNB1, FYRD1, NTMT1, CASC2, RAD23A, NR2C1, H2BC4, CDH4, CCDC144BP,
INSYN2B, SLC30A9, RAD51AP1, NCAPD3, SMAD2, TBCCD1, FBF1, TRAP1, GPT2, NEK7, DIAPH3, HERC2P9, LOC401312, MACF1, DNMT1, PIBF1, CCDC149, CCNF, TAMM41, MPC1, RBBP8, PGAP1, FOSL1, ORC1, PARN,
LMF2, PRSS3, PAPSS2, CHTF18, ID1, AMOTL1, PABIR2, FAM222A, FOXC2, DEMA1, C12orf75, GALNT18, MEX3D, CPS1, RAPGEF1, CLTCL1, KIF11, MTG1, GLI3, CNOT2, CCDC7
